Organism: Homo sapiens
Source: Enrichr library HDSigDB Human 2021
Set type: gene signatures collected for Huntington's disease research
Resource: https://www.hdinhd.org/

Genes (20):
NTSR1, NUSAP1, WWTR1, HS3ST3B1, GFAP, NOTCH1, SLC1A3, TIMP3, FGFBP3, H3C13, SOX9, SYNGR3, IFI44L, H3C14, COL9A3, CA12, H3C15, MYBL2, RGS8, REM2

Gene set: Changed Genes In Control Neurons Vs DCLK3<WT> Overexpressing Neurons GSE104091
Study: GSE104091
